PRKAG2
Homo sapiens, Harmonizome dataset CM4AI KOLF21J CRISPRi Gene Perturbation Atlas

protein kinase, AMP-activated, gamma 2 non-catalytic subunit. AMP-activated protein kinase (AMPK) is a heterotrimeric protein composed of a catalytic alpha subunit, a noncatalytic beta subunit, and a noncatalytic regulatory gamma subunit. Various forms of each of these subunits exist, encoded by different genes. AMPK is an important energy-sensing enzyme that monitors cellular energy status and functions by inactivating key enzymes involved in regulating de novo biosynthesis of fatty acid and cholesterol. This gene is a member of the AMPK gamma subunit family. Mutations in this gene have been associated with Wolff-Parkinson-White syndrome, familial hypertrophic cardiomyopathy, and glycogen storage disease of the heart. Alternate transcriptional splice variants, encoding different isoforms, have been characterized. [provided by RefSeq, Jan 2015] (NCBI Entrez Gene Database, 51422)

Set type: gene perturbation
Association: gene-gene perturbation associations by differential expression of gene A following perturbation of gene B
Measurement: gene expression by RNA-seq

Increased expression (265):
WDR93, HGD, TPPP, IL2RB, HSF5, OTOP2, PLVAP, SLC9C2, ABHD15, APOBEC3H, FGB, UTS2R, DNAH2, DES, RHAG, GSTT2B, CACNA2D4, MAP3K4-AS1, GJB6, TRAF3IP3, JAML, SIDT1, TSSK4, PARP3, HYAL4,
CSRP3, PCDHGB3, NCF1, CASP5, C1orf52, UNC13D, MS4A4A, CNTNAP4, RXFP2, SOX18, TRIM15, PRELP, PLIN1, RRAD, OR10A3, PRSS22, SPDEF, ANXA2R, PITX3, VPREB3, APOA5, ZPLD1, OR10G3, BTBD19, LYVE1,
RXRG, PAX7, SSTR5, GPR26, PON1, SLC39A5, MOGAT2, TTLL2, LOC105378220, SLCO1C1, CIMIP2C, DDC, LTB4R2, STX11, SRPK3, OR52E5, ARMCX5-GPRASP2, LTF, LOC124901449, OR10AG1, C7orf57, HAO2, SLURP2, PRR20G, H3-7,
OR52P1, H3C3, PEAK3, CFAP107, MPIG6B, PLPP4, CLXN, DEPP1, ATP2B3, RASAL3, OR2A5, OR2A1, FPR1, P2RY8, PDILT, COX4I2, TMPRSS11D, FOLR1, CD6, AGTR1, RS1, PCDHA7, SEMA3G, TLR4, ENY2,
UROC1, CKM, CALCA, OLAH, SCN10A, VSX2, PTPRH, LURAP1L, EIF3CL, NT5DC4, RFX2, ZNF707, SLN, TUBA1B, CERKL, LGALS12, ORM1, KLHL41, HBE1, IGFBP7, KRT15, ADCY10, EBF2, PLA2G2A, FNDC9,
KCNK9, TSPAN19, APLNR, SLC32A1, TDRD10, IL19, SIAH3, C8orf89, PENK, B4GALNT1, KLHL33, LY96, TPPP3, PCDHGA3, BSPH1, MAB21L2, IRGM, BCL2L15, CCDC27, TTC9B, DRD1, C2CD4B, SLC6A20, DPRX, ITGAM,
CD8B, LAMP5, HTR4, PRSS50, PRSS54, FITM1, GOLGA8J, OR52N4, CPEB4, ITPKA, PATE2, GH1, ALOX15B, NUTM2F, COL17A1, PRSS55, THEM5, CIDEC, ANKRD62, TMEM156, ARGFX, PLA2G5, BIN2, FKBP14, ETV3L,
OPALIN, UQCC3, SHMT1, RHCE, RTBDN, SLCO1B1, PTH2R, NBPF3, FKBP7, MYH11, KYAT1, PHF6, SMIM8, SLC30A6, TMEM25, TNFRSF12A, RPS9, WASF2, ARHGAP24, MIPOL1, KDF1, METTL25B, FGF9, CALCRL, THAP10,
POPDC1, KCND3, TEP1, OXCT2, DIPK1A, ETNK2, HNMT, ATOSB, SIT1, ABHD16A, TTC38, MAPKAPK2, CLUH, ZNF883, SPPL3, ZMYND15, IKBKG, HAUS4, ISY1, METTL22, SPRED3, FLT4, ZNF816, HDHD5, PABPC5,
NFYB, ERLIN2, M1AP, STYK1, IMPACT, NUDT14, ARPC2, MYL6, ZNF76, TADA2A, ALK, POM121L2, BRD7, RAD23B, UBE2E3, PHKG2, HSD11B2, BBIP1, ZNF34, PDGFRB, RGS7, SLC35D3, TNS1-AS1, DSC2, CNOT6,
SEPTIN6, WDR1, MRPL27, MAN1C1, TSKU, SPTAN1, PLGRKT, SRGAP3, SNX4, CALU, MOCS2, PSPN, TTI2, SOX21, RRBP1

Decreased expression (123):
PTGER4 NDUFAF2 CCDC17 CLPSL1 KCNJ10 AZIN2 BATF2 ASMT C4orf50 SERPIND1 F5 CPZ FMO3 AGBL4 KCTD1 CRYL1 SLC20A1 DPPA3 PROB1 ITIH6 PRDM1 MIF4GD CD19 NRSN1 C16orf54
TOP1MT ANGPTL7 CLDN15 MAN2A2 PAGE4 PCDHAC1 DIPK1B GBA1 TTC24 PALS1 PLCD4 TG SMIM17 ACP4 SMIM45 CMKLR2 WDR70 TRHR F11 SLC7A9 LMX1A RPL9 PLET1 CPA2 HSD11B1
AP5S1 HIPK4 ABCB5 NPB RPL35 SRSF8 CDYL TWNK SNCB DUSP14 POPDC3 BCL7B ZNF622 B3GNT4 RAB40A ZMYM2 ECHS1 SRD5A1 ATG4A MRPL4 BCDIN3D GLRX5 NEK5 ZNF165 SYTL1
FBXL20 WWTR1 GCNT7 CSMD3 SULT1A2 ATP5F1E FABP7 PRORP RNF144B HIP1 ARSG E2F7 FAM227B PYCR2 RGS6 SLC9A8 MMP11 CD96 ZFP36L2 H4C11 BAALC PPP1CA ABCB4 NPIPA6 ARHGAP10
STRIP1 SLC12A5 DOC2B CYP3A7 INTS1 SLITRK5 CENPO TTYH1 PHKA2 AIP SGTA SLC36A1 AGO2 PIK3IP1 GARS1 LRP12 EMC1 SVEP1 ZNF714 TMCO4 TYSND1 NCBP2 SAMD4B
